Set: BRD-K13941052
Species: Homo sapiens
Database: Harmonizome dataset LINCS L1000 CMAP Chemical Perturbation Consensus Signatures
Set type: small molecule perturbation
Association: gene-small molecule associations by differential expression of gene following small molecule perturbation
Measurement: gene expression by L1000 assay

Increased expression (302):
SPAG7, CELP, PRPH2, NALF1, RAB21, IL18BP, PLEKHA8P1, CELA2B, IMPG1, HGFAC, DUSP22, TRIM27, NBR2, CBARP, NEUROD2, FSCN1, POLR3C, CAMKK2, GNMT, KCNB2, SHH, PSME3IP1, AANAT, DPPA4, POLR3B,
TLR6, MYO7B, MEIS1, CEACAM3, NLGN4Y, RLN1, PI4KB, G6PC3, C10orf95, EGR1, ST3GAL2, PNLIPRP2, ZNF467, RLN2, GATA1, IDH3G, ASIC2, GUCA1A, CMA1, MYH13, MYO19, CFP, TTLL5, PIGZ, HAPLN2,
NDOR1, TNNT3, LILRB5, RPRD2, CDC42EP2, APOBEC3F, PGS1, EGLN2, CRYBB1, B3GALT4, DOT1L, NKIRAS2, CEP63, GJC2, TREML2, SIL1, SLC48A1, PAEP, IFNW1, DNASE1, NCKIPSD, WT1-AS, CHRNB4, MYG1, GYPE,
CLIC2, SHANK1, RPL30, LIMK2, NT5M, BPHL, PCDHA5, NUP93, HOXC5, RABGGTA, SLC10A3, NR5A1, ZNF609, CCDC134, OR1G1, POMT2, NEO1, SLC2A4, ALPI, USB1, ADM2, TACO1, FUT1, LILRB2, OR11A1,
IKBKG, ANKRD2, PDIA2, PLSCR2, LPGAT1, CNMD, HOXB8, PDHX, LPAL2, OR7A10, SLC9A3, NDST2, TRMT61A, IFT74, ADRA2A, QPCTL, FEZ2, UBL4A, BCAP31, LRRC3, RPL4, CYSLTR1, STRADA, KCNC2, SART3,
GRAP, RAB35, PART1, PIWIL2, CLDN11, TARS2, CKMT2, PHLDA3, LILRA1, FRAT1, NDUFS2, PWP1, NMUR1, MRPL41, TIAM2, PITX3, FOLH1B, R3HDM2, SLCO3A1, THOC5, MYL3, XCR1, PSMC5, FARS2, CELA3B,
IDO1, CASS4, NDE1, OR51E2, PSTPIP1, KMT2D, TNFRSF8, CNOT2, HIC1, ICAM5, THAP7, PPP2R5D, KIAA1614, RPLP0, CUZD1, IFNA8, CIDEC, KNOP1, PSMD7, TAF6L, ERAP2, PLEKHG3, SLC16A5, CSF3, TTTY15,
VPS50, BAZ1B, NPTXR, FAM174B, LIN28A, MXD4, TNN, MSC, SNAPC5, NRL, LINC01565, ZNF592, NVL, ZNF24, TRDN, GALR2, F11R, PTH, SOD3, SEMA6B, DEFB4A, MAST2, GRK1, ST20, NR1H2,
MAPK7, SEC14L5, RAPGEF3, MAT2A, MYBPC2, C6orf47, VPS52, GP6, ZBTB22, RANBP3, NAA10, MORN1, ISOC1, ACTL7A, MS4A2, REG1B, MRM1, PICK1, STX2, PSME2, C22orf31, RBMX2, GALNT6, PEX5L, TRMT2A,
PIAS4, FBXL18, SMARCD1, DNAAF8, KCNH6, DAGLA, PEX11B, PCYT1B, FAM20B, DNASE1L1, ACOXL, ACACB, INTS3, IFI35, DOLK, SNRNP35, PHIP, LIM2, KCNA1, CHMP6, KDM8, ADRB2, APOA4, GRIK3, WT1,
PLA2G2D, DAPP1, APOBR, MRPL28, HRC, CCDC144A, ZNF839, CCNF, OPRL1, INSRR, RHD, AIRE, FGF8, TLE6, SGSM2, CIAPIN1, ARMH3, PCGF3, KIAA0319L, NTS, LCMT2, LANCL2, SEMA7A, PSMB10, PSKH1,
AMPD1, TMPRSS15, OR10J1, URGCP, CCDC40, PTPRCAP, BMERB1, DPT, ZFR2, OR2F2, IGF1, PLA2G7, TMEM161A, NEUROG3, SF3B4, DCTN1, MIA2, VPS72, GPR176, GPR153, RYR3, CRYGC, LIG3, GHSR, CPA1,
ZFHX2, NUCKS1

Decreased expression (187):
NME1, DDX18, PRELID3B, PTPRK, SLC39A14, HLA-F-AS1, CTNNB1, INSIG2, SDCBP, RAB2A, LRRC59, ACTR2, CNN3, ELF1, EIF2AK3, NFIL3, GSR, GRIA2, PPP1R3C, VIM, HTRA1, TPD52, ABTB2, PTP4A1, TSPO,
MSN, DDX3X, MYO6, TOM1L1, PCNP, APLP2, CGGBP1, LHFPL6, DUSP4, NCKAP1, CCNG2, IKZF5, GATM, CCNB1IP1, H2BC5, CYB5R4, COL4A1, PHYH, ARHGAP29, PALLD, HSPA9, PSD3, TRMT11, ACTR3, HLA-DRB6,
GPD2, MYO1B, RB1, GSTM4, HBS1L, CTNNAL1, NAV2, KDELR2, UBA6, OAT, SPP1, S100A14, ARL8B, CRCP, TUBA1B, HLA-DPA1, CMPK1, GNG12, FDX1, SWAP70, ZPR1, PTBP3, GSPT1, GOLGA5, ZNF195,
SPAG9, APOC2, USPL1, TREM2, THAP9-AS1, XYLT1, CNR2, PPP2R3A, GLUD2, TAB2, CEBPG, PCNX4, PSCA, TMEM248, ATM, SLC45A2, PGK1, ST8SIA1, CANX, UTP18, MET, ITPR1, DUSP10, ZNF395, ZFP30,
PPP4R3A, SOX9, AK2, TMEM51, PRKAG2, GLRB, TSN, ANXA2P2, NUDT15, RHOA, BCAR3, PDE4B, PROS1, GLUD1, CALCOCO2, GGA2, UBA5, MIR600HG, BZW1, FBXL14, EIF4H, MREG, AFF4, SERP1, PARVA,
MT3, UBXN2B, RABGGTB, CTSB, RPS25, ARHGAP5, ALK, PRPSAP1, MKRN2, ARF4, CNPPD1, DDX39A, SERHL2, MLF1, MED4, AHR, DHX40, WDR45B, ENOPH1, RNF128, FCHSD2, CLIC4, LRIF1, CROCCP3, DSTN,
ANXA2, ELK3, CBFB, ADM, MED17, DARS1, MAN2B1, YBX3, OSER1, ABCD3, CNGB3, GM2A, TXNRD1, CCNO, DDAH1, RPL23AP7, LAPTM5, SENP6, ZBTB10, SRGN, TMED10, RPSA, NPC1, ZNF85, COXFA4L2,
WEE1, ZNF253, RAP2C, ITM2B, HADHB, MBNL2, MAD2L1, GABPA, MSL2, F12, EPS8, SRPX
